Organism: Homo sapiens
Source: Harmonizome dataset Carcinogenome Chemical Perturbation Carcinogenicity Signatures
Set type: small molecule perturbation
Association: gene-small molecule perturbation associations by differential expression of gene following small molecule perturbation
Measurement: gene expression by L1000 assay

Increased expression (27):
- IKBKE (inhibitor of nuclear factor kappa B kinase subunit epsilon)
- ST3GAL5 (ST3 beta-galactoside alpha-2,3-sialyltransferase 5)
- DCUN1D4 (defective in cullin neddylation 1 domain containing 4)
- UBQLN2 (ubiquilin 2)
- ADGRE5 (adhesion G protein-coupled receptor E5)
- P4HTM (prolyl 4-hydroxylase, transmembrane)
- CXCR4 (C-X-C motif chemokine receptor 4)
- SFTPB (surfactant protein B)
- RAB11FIP1 (RAB11 family interacting protein 1)
- FZD7 (frizzled class receptor 7)
- SNAP25 (synaptosome associated protein 25)
- GARRE1 (granule associated Rac and RHOG effector 1)
- GPER1 (G protein-coupled estrogen receptor 1)
- PFKL (phosphofructokinase, liver type)
- CRTAP (cartilage associated protein)
- CDK19 (cyclin dependent kinase 19)
- RXYLT1 (ribitol xylosyltransferase 1)
- MAP7 (microtubule associated protein 7)
- TIAM1 (TIAM Rac1 associated GEF 1)
- CHN1 (chimerin 1)
- SLC25A14 (solute carrier family 25 member 14)
- FPGS (folylpolyglutamate synthase)
- NEMF (nuclear export mediator factor)
- ZNF589 (zinc finger protein 589)
- HLA-DRA (major histocompatibility complex, class II, DR alpha)
- DNAAF2 (dynein axonemal assembly factor 2)
- CCNF (cyclin F)

Decreased expression (28):
TUBB6, SLC7A5, NRIP1, PLK1, DNAJA3, DHRS7, LDHD, ZNF586, TCFL5, OXA1L, TLR4, INHA, TWF2, STOM, PAGR1, PKIG, RNF167, CDIPT, ETS1, HAND1, SNAI2, CA2, FANCG, GRB7, NPY1R,
DOCK6, ZNF629, PRSS8

Set: CRCGN009_HEPG2_24H:B24
tolbutamide 1.24 um perturbation at 24 h in HEPG2 (Carcinogenome)
